# CASP8AP2 (DataSet_03_030)

Organism: Homo sapiens
Source: KnockTF
Method: differential expression after knockdown or knockout of a transcription factor or cofactor; direction is not given

Most changed genes, in the source's order (500):
GDF15, H2BC21, OR2B6, H2BC11, H4C8, H2BC12, DHRS2, UCA1, H3C4, LPAR6, H1-0, CYP1A1, H2AC11, ACSL5, CCNA1, ACTBL2, CCR4, LAPTM5, SFN, KCNJ15, CRABP2, H3C6, LIPH, MCAM, SSX1,
TMEM40, ANGPTL4, CLDN1, DPP4, H19, H4C9, SH2D1B, KRT81, WNT9A, H2BC5, C1S, NDRG4, H1-1, CXCL11, F2RL1, SLC16A6, RRAD, PGF, ARSI, PADI3, HCP5, TCN2, NDRG1, SERPINB2, RAB27B,
SAT1, SAMD9, LAMB3, SLC30A3, PTPN22, CHI3L1, C3, CLU, H3C1, MAL2, GPR17, SERP2, GPX3, CAMK1G, SPINT1, HAS2, RAET1E, ENPP2, PSG8, ZNF25, CASP8AP2, LYPD3, PMAIP1, GPR87, SERPINB7,
CD82, ANPEP, DHRS3, DDB2, OLAH, CNN1, LPXN, ATP1A3, DHRS9, H2BC14, SIRPG, GDPD3, CORO1A, DUSP5, H2BC3, TIMP4, ALOX5AP, GPR160, SHC4, THSD1, CSF2, H2AC15, RHOF, TMEM229B, CYP26B1,
PSG3, HERC5, ICAM1, CD52, SLC7A8, PSG5, PPL, TNFRSF10A, TSPAN15, IFI44L, CD79A, PRDM1, ANO9, NBL1, ZNF185, PRF1, CXADR, ABCG2, ITGB4, CLDN7, MAPK13, SH3TC2, PSG1, G0S2, SPP1,
SLC38A3, SPINT2, ZNF114, APOD, GFPT2, SLC16A12, JAG1, H2BC13, H2AC16, CLDN4, SCIN, LY96, INPP5D, CDA, ABCA1, CRYAB, TPPP3, GDPD5, H2BC17, BTG2, AQP3, CKB, SNAPC1, CHRM4, SERINC2,
CNIH3, CMKLR1, TINAGL1, CAMK2A, H4C1, H1-5, DUSP10, CPE, TNFAIP2, HES7, ZNF385A, CRIP2, MFAP2, FZD4, TBC1D8, L1CAM, ANK1, MICB, PODXL, RAC2, ZNF37A, PTX3, SPANXD, AP1G2, ACSBG1,
ATP1B2, PLSCR4, GSN, MYH16, AKR1B10, LIPG, H2AC12, DCLK1, ST3GAL5, PLXNA2, AMN1, CYTH4, ID2, DUSP4, HKDC1, ST6GALNAC2, CPA4, TNFSF10, SLC12A8, CTBP1, ACER2, AHRR, H4C5, SERPINB1, CYP11A1,
TRIB1, PSG2, PLA2G4A, ABCB9, PTK2B, TMC7, FABP3, EHF, PAQR5, CCDC51, PLIN2, F11R, APOL6, ROPN1L, TSPAN1, KCNK3, GPR137C, SERPING1, KLHL38, CPNE5, CD74, H2AC17, DSC2, IL1RAPL1, ARRB1,
CDKN1A, CARNMT1, INPP5A, TGFBR2, NYNRIN, RBP4, DUT, RASEF, LGMN, DUSP6, LXN, CDC42BPG, MYLIP, TMOD1, LMCD1, RAB3D, SYTL3, MDK, RRM2B, GXYLT2, LYPD5, SPRY4, COL6A3, TRIM36, STOM,
PSTPIP2, NPTXR, GPR39, PRKCH, DPY19L2P2, HMOX1, DDIT4, MKNK2, SLC2A3, CEACAM20, ELOVL2, MRGPRE, CEACAM1, PRSS8, VSNL1, PTAFR, RASGRP3, ZNF260, EPCAM, MYPN, SPTLC3, HFE, IL1RN, SNAI2, RGS2,
NPTX1, FST, NXF3, TNFRSF9, IGFBP1, LARS2, SPDYE1, QNG1, CLDN11, CNFN, ABCA7, PSG6, PGM2L1, HEMK2, SLC43A2, PLCD1, KPNA7, GBP2, MYLK2, CORO2B, IL2RB, CSF1R, TP53INP1, SESN1, MELTF,
CCL2, NPC1, GALNT12, KCTD20, CST1, IL7R, PROC, POMZP3, NGFR, CDKN2A, LMOD1, S100A2, CCN3, SULF1, POPDC3, PTHLH, VAMP8, H3C10, SERPINA1, MXD1, PFKFB4, HIPK3, USP28, GPRC5B, C1orf116,
LPCAT3, FBXO27, TECPR2, MUSK, NXPH3, PADI1, RAB11FIP1, EDNRA, H2BC7, SCNN1A, IGFBP2, ABHD3, KRT19, GNG3, SLC20A2, SEL1L3, POU5F1B, HPD, COX17, SUSD2, E2F5, RNF122, CAPG, ARHGEF3, JUP,
SEMA3B, HCN2, A4GALT, CCRL2, TMEM192, PPIP5K2, GNG2, DEPDC1B, IL18, C19orf33, CD274, IPMK, IFIT3, TMEM150A, PELI1, H1-6, DAAM1, UCN2, CDCP1, ITGA2, SPATA18, ADAMTS14, ARHGDIB, GPR146, C1QL4,
CD36, H2AC25, ACADSB, ERRFI1, C1QTNF1, LAMC2, SLC40A1, PRKCD, NOG, SLC25A18, PRSS53, EPS8L2, CNIH2, CPEB3, LAMA5, KLHL24, ERC1, C1QTNF2, PLAG1, RP2, MST1, RPL31, NCEH1, ANKRD52, KDR,
PTGES, NANOS1, PLK3, C3AR1, GPCPD1, SLC22A4, DDIT4L, COL1A1, HMGCS1, CUBN, CYP4F2, CSGALNACT2, CORO6, NIPAL2, ZNF484, DDX10, CCL20, FGF12, CEL, PLD1, RASSF5, H4C3, IL4R, XDH, BEND7,
KRT31, TNNT1, FAM167A, GALM, RAB20, TOX, DOCK11, TP53INP2, NNMT, SACK1H, NOX4, IRAK1, FZD5, TRIM2, FAM180A, NAALADL2, ARHGEF5, ZNF37BP, MRPL27, FLRT2, GULP1, CA9, MFAP5, TNFRSF1B, ITGA6,
PDE2A, SEMA3D, E2F7, SLC16A10, H3C3, HSPA13, IGF2, SLC41A2, RHOB, COL17A1, MAP1A, HCG27, AHNAK2, DRAM1, ZNF826P, HSPA4L, ADRA1B, MPP4, GRB14, MPP1, TCIRG1, MIF4GD, H1-3, COL7A1, PCDH1,
SPAG4, MFAP4, GPR155, BCL2L11, EFNA1, SNAI1, FLI1, GABARAPL1, KRT80, SNCG, TMEFF2, SLITRK6, TNFSF9, LPP, SEMA7A, SLC35E4, NEDD4, PCMTD1, PTPRU, B4GALT6, NDUFAF4, ZBTB43, HSPB8, CALHM2, PXK
